Organism: Homo sapiens
Source: Harmonizome dataset Tahoe Therapeutics Tahoe 100M Perturbation Atlas
Set type: drug perturbation
Association: gene-drug perturbation associations by differential expression of gene following drug perturbation
Measurement: gene expression by RNA-seq

Increased expression (100):
- LMO7 (LIM domain 7)
- EXT1 (exostosin glycosyltransferase 1)
- CYP3A5 (cytochrome P450 family 3 subfamily A member 5)
- EPSTI1 (epithelial stromal interaction 1)
- SMAD3 (SMAD family member 3)
- DNAJC15 (DnaJ heat shock protein family (Hsp40) member C15)
- RNF213 (ring finger protein 213)
- SPTBN1 (spectrin beta, non-erythrocytic 1)
- ANXA2 (annexin A2)
- INTS6 (integrator complex subunit 6)
- STS (steroid sulfatase)
- AKAP13 (A-kinase anchoring protein 13)
- GMDS (GDP-mannose 4,6-dehydratase)
- MYO1E (myosin IE)
- ARHGAP26 (Rho GTPase activating protein 26)
- MX1 (MX dynamin like GTPase 1)
- SYNE2 (spectrin repeat containing nuclear envelope protein 2)
- GCLC (glutamate-cysteine ligase catalytic subunit)
- ERBIN (erbb2 interacting protein)
- NFAT5 (nuclear factor of activated T cells 5)
- SP100 (SP100 nuclear body protein)
- ZSWIM6 (zinc finger SWIM-type containing 6)
- FNDC3B (fibronectin type III domain containing 3B)
- PRKCA (protein kinase C alpha)
- CTNNA1 (catenin alpha 1)
- LPP (LIM domain containing preferred translocation partner in lipoma)
- EFNB2 (ephrin B2)
- TMC5 (transmembrane channel like 5)
- ASPH (aspartate beta-hydroxylase)
- VCL (vinculin)
- RIGI (RNA sensor RIG-I)
- MCU (mitochondrial calcium uniporter)
- PARP14 (poly(ADP-ribose) polymerase family member 14)
- STAT1 (signal transducer and activator of transcription 1)
- LRCH1 (leucine rich repeats and calponin homology domain containing 1)
- MSI2 (musashi RNA binding protein 2)
- HCN1 (hyperpolarization activated cyclic nucleotide gated potassium channel 1)
- CATSPERB (catsper channel auxiliary subunit beta)
- FTH1 (ferritin heavy chain 1)
- AREG (amphiregulin)
- DSCAM (DS cell adhesion molecule)
- TJP1 (tight junction protein 1)
- ERN1 (endoplasmic reticulum to nucleus signaling 1)
- MX2 (MX dynamin like GTPase 2)
- C6orf132 (chromosome 6 open reading frame 132)
- MACC1 (MET transcriptional regulator MACC1)
- RAB7A (RAB7A, member RAS oncogene family)
- BAIAP2L1 (BAR/IMD domain containing adaptor protein 2 like 1)
- PHF3 (PHD finger protein 3)
- MAP7 (microtubule associated protein 7)
- ETV6 (ETS variant transcription factor 6)
- RABGAP1L (RAB GTPase activating protein 1 like)
- ITGA2 (integrin subunit alpha 2)
- SEPTIN9 (septin 9)
- ITGA6 (integrin subunit alpha 6)
- PLSCR2 (phospholipid scramblase 2)
- TSC22D1 (TSC22 domain family member 1)
- SLC12A2 (solute carrier family 12 member 2)
- ARIH1 (ariadne RBR E3 ubiquitin protein ligase 1)
- TSHZ2 (teashirt zinc finger homeobox 2)
- KYNU (kynureninase)
- PLSCR1 (phospholipid scramblase 1)
- SIPA1L2 (signal induced proliferation associated 1 like 2)
- FAT1 (FAT atypical cadherin 1)
- HKDC1 (hexokinase domain containing 1)
- SLC2A1 (solute carrier family 2 member 1)
- DST (dystonin)
- SPATA13 (spermatogenesis associated 13)
- SERINC5 (serine incorporator 5)
- DIAPH1 (diaphanous related formin 1)
- MYO5B (myosin VB)
- RBM47 (RNA binding motif protein 47)
- ELOF1 (elongation factor 1)
- IGFBP3 (insulin like growth factor binding protein 3)
- TM4SF19 (transmembrane 4 L six family member 19)
- TRIO (trio Rho guanine nucleotide exchange factor)
- CEMIP (cell migration inducing hyaluronidase 1)
- EPB41L1 (erythrocyte membrane protein band 4.1 like 1)
- SSH2 (slingshot protein phosphatase 2)
- ATP11A (ATPase phospholipid transporting 11A)
- DIP2B (DIP2 acetate--CoA ligase B (putative))
- EIF2AK2 (eukaryotic translation initiation factor 2 alpha kinase 2)
- VMP1 (vacuole membrane protein 1)
- PDLIM5 (PDZ and LIM domain 5)
- DDX60 (DExD/H-box helicase 60)
- MYH14 (myosin heavy chain 14)
- SHB (SH2 domain containing adaptor protein B)
- PITPNC1 (phosphatidylinositol transfer protein cytoplasmic 1)
- YWHAZ (tyrosine 3-monooxygenase/tryptophan 5-monooxygenase activation protein zeta)
- FNIP2 (folliculin interacting protein 2)
- FZR1 (fizzy and cell division cycle 20 related 1)
- SQSTM1 (sequestosome 1)
- IFIT3 (interferon induced protein with tetratricopeptide repeats 3)
- MAP3K5 (mitogen-activated protein kinase kinase kinase 5)
- MCL1 (MCL1 apoptosis regulator, BCL2 family member)
- NCEH1 (neutral cholesterol ester hydrolase 1)
- KIF16B (kinesin family member 16B)
- RSAD2 (radical S-adenosyl methionine domain containing 2)
- ATXN1 (ataxin 1)
- MAML2 (mastermind like transcriptional coactivator 2)

Decreased expression (100):
- HSP90B1 (heat shock protein 90 beta family member 1)
- TPT1 (tumor protein, translationally-controlled 1)
- HSPA5 (heat shock protein family A (Hsp70) member 5)
- GAPDH (glyceraldehyde-3-phosphate dehydrogenase)
- B2M (beta-2-microglobulin)
- PDIA3 (protein disulfide isomerase family A member 3)
- PTMA (prothymosin alpha)
- GFPT1 (glutamine--fructose-6-phosphate transaminase 1)
- RPS6 (ribosomal protein S6)
- HLA-B (major histocompatibility complex, class I, B)
- RPL35A (ribosomal protein L35a)
- TOP2A (DNA topoisomerase II alpha)
- RNF149 (ring finger protein 149)
- TMSB10 (thymosin beta 10)
- RPLP1 (ribosomal protein lateral stalk subunit P1)
- EIF1 (eukaryotic translation initiation factor 1)
- P4HA1 (prolyl 4-hydroxylase subunit alpha 1)
- TXNIP (thioredoxin interacting protein)
- RPL23 (ribosomal protein L23)
- CALR (calreticulin)
- ACBD3 (acyl-CoA binding domain containing 3)
- GOLGA4 (golgin A4)
- RHOBTB3 (Rho related BTB domain containing 3)
- FTL (ferritin light chain)
- RNF43 (ring finger protein 43)
- NDRG1 (N-myc downstream regulated 1)
- DIAPH3 (diaphanous related formin 3)
- GNAS (GNAS complex locus)
- SCD (stearoyl-CoA desaturase)
- WSB1 (WD repeat and SOCS box containing 1)
- MKI67 (marker of proliferation Ki-67)
- P4HB (prolyl 4-hydroxylase subunit beta)
- RPL34 (ribosomal protein L34)
- RPL12 (ribosomal protein L12)
- RPS19 (ribosomal protein S19)
- CANX (calnexin)
- MT2A (metallothionein 2A)
- RBM39 (RNA binding motif protein 39)
- NAMPT (nicotinamide phosphoribosyltransferase)
- AP3B1 (adaptor related protein complex 3 subunit beta 1)
- RPS8 (ribosomal protein S8)
- RPS24 (ribosomal protein S24)
- RPS3 (ribosomal protein S3)
- ELF3 (E74 like ETS transcription factor 3)
- RPL19 (ribosomal protein L19)
- SEC24D (SEC24 homolog D, COPII component)
- AGR2 (anterior gradient 2, protein disulphide isomerase family member)
- USP3 (ubiquitin specific peptidase 3)
- CALU (calumenin)
- RPL31 (ribosomal protein L31)
- RPL26 (ribosomal protein L26)
- ZMYM2 (zinc finger MYM-type containing 2)
- NUCB2 (nucleobindin 2)
- AKAP9 (A-kinase anchoring protein 9)
- PTEN (phosphatase and tensin homolog)
- SSR2 (signal sequence receptor subunit 2)
- TTC3 (tetratricopeptide repeat domain 3)
- NUCKS1 (nuclear casein kinase and cyclin dependent kinase substrate 1)
- PABPC1 (poly(A) binding protein cytoplasmic 1)
- TMEM263 (transmembrane protein 263)
- SMC4 (structural maintenance of chromosomes 4)
- RPL37A (ribosomal protein L37a)
- MORF4L2 (mortality factor 4 like 2)
- RBPJ (recombination signal binding protein for immunoglobulin kappa J region)
- CENPF (centromere protein F)
- ZKSCAN1 (zinc finger with KRAB and SCAN domains 1)
- LMAN1 (lectin, mannose binding 1)
- MT1X (metallothionein 1X)
- RPS12 (ribosomal protein S12)
- RPS29 (ribosomal protein S29)
- MBNL2 (muscleblind like splicing regulator 2)
- UBE2D3 (ubiquitin conjugating enzyme E2 D3)
- RPLP2 (ribosomal protein lateral stalk subunit P2)
- POLR2A (RNA polymerase II subunit A)
- SBF2 (SET binding factor 2)
- RPL37 (ribosomal protein L37)
- UFM1 (ubiquitin fold modifier 1)
- ARL6IP1 (ARL6 interacting reticulophagy regulator 1)
- RPL28 (ribosomal protein L28)
- UQCRB (ubiquinol-cytochrome c reductase binding protein)
- RPS23 (ribosomal protein S23)
- RPL38 (ribosomal protein L38)
- RPS27 (ribosomal protein S27)
- RAB1A (RAB1A, member RAS oncogene family)
- COG6 (component of oligomeric golgi complex 6)
- PIK3C2A (phosphatidylinositol-4-phosphate 3-kinase catalytic subunit type 2 alpha)
- RPS21 (ribosomal protein S21)
- RPL11 (ribosomal protein L11)
- NRIP1 (nuclear receptor interacting protein 1)
- KDM3A (lysine demethylase 3A)
- UBR2 (ubiquitin protein ligase E3 component n-recognin 2)
- TMEM87A (transmembrane protein 87A)
- RPS13 (ribosomal protein S13)
- MTDH (metadherin)
- HNRNPH1 (heterogeneous nuclear ribonucleoprotein H1)
- OGA (O-GlcNAcase)
- MATR3 (matrin 3)
- SREBF2 (sterol regulatory element binding transcription factor 2)
- FANCI (FA complementation group I)
- COPB2 (coat protein complex I subunit beta 2)

Gene list: Oleic acid_COLO 205
Oleic acid perturbation in COLO 205 cell line (Tahoe Therapeutics)
